UBE2L3 (DataSet_04_062)
Homo sapiens, KnockTF

Method: differential expression after knockdown or knockout of a transcription factor or cofactor; direction is not given

Most changed genes, in the source's order (499):
PDE6G, FCGR1A, POU5F1, FRMPD1, HAP1, NPAS2, MIA, CEBPE, ARMCX2, DRD2, KRT42P, HGD, DUOXA1, CCDC40, RSPH1, GZMB, SFTPA1, GOLT1A, S100A5, KIF12, ITGAL, RUNX1T1, FRAS1, RAPSN, ZC3H12D,
CCL3L3, PLB1, TDRD9, COL16A1, CD2, HIF3A, MAGED4, GALNT14, SLC17A8, HCP5, PAG1, CHIT1, ANK2, ZIC1, TMEM171, NRG2, GRM8, RPL23P8, RNF125, PGLYRP4, ALB, ESRP2, RUNDC3B, LPAR6, DOCK5,
CDH8, JAML, RAB37, SBSN, NICOL1, SPACA3, ARHGEF33, C1orf53, SNORA84, EPHX3, SFRP4, SLC6A12, C9, GNRH2, ATP13A4, PROK2, C7orf33, OR1L8, KLK15, C2orf72, H2AB1, TCN1, OR4F21, AZGP1, NKX3-1,
GCNT3, NBEA, PEG3, LMCD1, IL5RA, ARHGAP40, PPARG, ARK2C, CNDP1, SPOCK1, FGD5, TEKT4, ADORA1, WDR88, KIF5C, CELP, A2M, TMEM31, GPC5, GOLGA8G, IGFL2, GPX3, LOC284344, ALDH3B1, SIGLEC6,
AMIGO3, ATAD3C, ENTHD1, TNFRSF17, HDC, NXPH1, CD101, GARIN1B, FGA, KNDC1, CES4A, CES1P1, GTF2A1L, UGT1A10, RASGRF1, LRAT, ADCY2, TSPAN6, ATP2C2, HAS1, SLC1A2, MFAP2, CHRNA2, AMOT, MYO1B,
CKAP4, FXYD6, GNAL, S100A7, NLGN4X, DPYSL5, F2RL1, PLD4, LGI3, HOXD4, TAS1R1, SCN4B, OR52H1, CACNB4, TMEM119, PIWIL3, KLRG2, CYP2A7, SLCO6A1, ACTN3, CYP2A6, UBE2L3, RRH, SCGN, HMCN1,
NGEF, CACNA2D4, CD247, VCAN, PLA2G2D, DUOX2, SLFN12, AHNAK2, UBL4B, LCN6, MEIG1, XAGE1B, RBP1, CKMT2, MT4, MS4A2, SMPX, GGT5, H2BC1, GPT, IL4, CYP26B1, CP, MYO3A, H2BW2,
RARRES2, TMEM176B, CA14, NR4A3, PPP4R4, ABCC11, BEST3, COL5A1, EDA2R, PTPRE, TMTC1, IL33, PLEKHA6, PNLDC1, CRIM1, GAL3ST2, SLAMF9, PITX2, KLHL30, NPNT, MN1, SDR9C7, KRT9, GARIN2, HEG1,
VWA3A, FAM110C, ANKS1B, C5orf47, BTLA, MYT1L, MPPED1, OR2AK2, PAX5, ABCA4, CYS1, TM6SF2, MSMP, ZNF705D, DCDC2B, PALM2AKAP2, TUBA4B, APOC2, PRKD1, PRKCG, RSPH6A, ZP1, TMEM71, ATP8A1, SAMD3,
H2AC4, PRDM16, GOLGA7B, CLECL1, GJA4, ACVRL1, TEX101, SLC4A8, VSIG4, MYOF, STAT4, MARVELD3, IL17RD, STRA8, GSDMC, ST14, PM20D1, TTC39C, HOXC5, EYS, RANBP17, KIR2DL3, EVI2B, SIGLEC10, GUSBP3,
CHGB, MTUS2, SYCP3, SLC30A2, C4orf36, KCNH8, H3-5, CELA2B, DMGDH, GNAO1, SLC17A3, DMRTC2, BHLHA15, CAV1, LTBP2, CYP1A1, TRIM22, TAC1, ELF3, IFFO1, GUCA1A, ITIH1, ANKRD44, SLC9A7, PTPN3,
ARHGAP10, SIDT1, IRAG1, ADCYAP1R1, NLRC4, BRS3, KLF8, ZDHHC15, TGM5, SPMAP2, CACNG7, PKD2L1, EFNB3, AADAT, CYTIP, IGFBP5, GPX7, DLGAP3, SLC5A9, MAGEB4, EPX, TBX4, POPDC2, NKX2-2, MCF2L,
KRT36, RFTN1, SIT1, SLC39A5, MMEL1, MALL, ALDH1L1, CYP17A1, CIMIP5, PSMA8, TIMP4, PTGER1, CD200R1, GRM2, ALDH7A1, PKNOX2, DNAAF8, CDYL2, GSDMA, ROBO1, ALCAM, CDK5R2, CSDC2, GPRC6A, NEUROG2,
TMEM105, LILRB4, GRM7, HLA-F, PRSS50, CPLX3, RAB6C, FBXW10B, LILRA6, GAS2L2, CD79B, COX7B2, TMSB15B, LSP1, ULK2, LRRC25, ODAD3, RPH3A, PRUNE2, KCND2, DMKN, DPEP1, CDHR2, EPB41L4A, FITM1,
CYP4F3, PCDHGA8, ATP1A2, PPP2R2C, SERPINI2, DUSP6, TMEM125, PGPEP1L, ZSCAN5B, COL4A6, FPR3, PDE4D, IL17RE, ATP6V1C2, GPHA2, MYO1A, MT1A, PKD2L2, MADCAM1, AMPD1, ZNF541, B4GALT6, SASH3, LRRC17, TNS3,
MMD2, SEPTIN12, SLC34A2, PDE9A, PNOC, PAH, DRC3, TDRD12, LRRC3B, SYNM, TEKTIP1, GPR173, DNAH17, C1orf141, SSX4, CXCL16, S100A14, GBP3, TRPV5, CD24, SPATA9, EPDR1, AQP9, SYNE1, KCNJ16,
UBASH3B, SIGLEC7, B3GNT6, FAM138B, H3C7, CACNA1F, LGR6, RIMBP3C, MFAP3L, NCF4, SLC17A9, RRN3P2, MAGEA10, SOX15, GDPD2, JAM2, FBLN2, JSRP1, GPBAR1, ZNF682, FBXO16, ABCA6, PDGFRB, NHSL1, IL7R,
HLA-DPA1, RRAD, TSNAXIP1, KCNMB4, NPHS1, FAM3B, RAB25, UCN2, SEMA3E, MUSTN1, GRIK1, CD84, TMC4, SATB1, SNORA71C, CXCL10, C1orf21, MASP1, MX1, MDGA1, OLAH, GAGE10, NANOS1, FCGR1BP, ACP5,
UBQLNL, FCGR3A, MT1H, FLJ30679, GAGE12J, FCGR2B, PRSS22, CACNA1G, CLCA1, SOX30, ANO2, CAMK2B, SYT1, HES2, SEMA3C, EFR3B, OAS1, SUSD2, APOBEC3H, ISM2, PTK6, FERMT1, ATP1B4, PHEX, ZP2,
RASAL3, CNTNAP3, PPARGC1A, TECTA, IRX4, WWC1, BCHE, AADAC, KCNIP3, RND3, KMO, PROX1, KLHL29, TGFBI, GCM2, ART1, NXNL2, RAI2, EPHB2, DZIP1, UGT2A3, GLS2, NMBR, GPR55
